CPC011 A549 6H-oligomycin c-10.0
Homo sapiens, Enrichr library LINCS L1000 Chem Pert

Set type: genes differentially expressed after treatment with a drug or compound
Resource: https://clue.io/

Up-regulated or higher (63):
- ADCY9 (adenylate cyclase 9)
- ADH5 (alcohol dehydrogenase 5 (class III), chi polypeptide)
- AFF1 (ALF transcription elongation factor 1)
- ALG6 (ALG6 alpha-1,3-glucosyltransferase)
- ALMS1 (ALMS1 centrosome and basal body associated protein)
- APMAP (adipocyte plasma membrane associated protein)
- ASRGL1 (asparaginase and isoaspartyl peptidase 1)
- ATP11B (ATPase phospholipid transporting 11B (putative))
- ATP2C1 (ATPase secretory pathway Ca2+ transporting 1)
- ATXN10 (ataxin 10)
- B9D2 (B9 domain containing 2)
- BRCA2 (BRCA2 DNA repair associated)
- BTBD2 (BTB domain containing 2)
- BTF3P11 (basic transcription factor 3 pseudogene 11)
- C5 (complement C5)
- CAP2 (cyclase associated actin cytoskeleton regulatory protein 2)
- CBR3 (carbonyl reductase 3)
- CCL25 (C-C motif chemokine ligand 25)
- CDC14B (cell division cycle 14B)
- CDKL3 (cyclin dependent kinase like 3)
- COLEC12 (collectin subfamily member 12)
- CREB1 (cAMP responsive element binding protein 1)
- CTRB2 (chymotrypsinogen B2)
- CXCL2 (C-X-C motif chemokine ligand 2)
- DCAF10 (DDB1 and CUL4 associated factor 10)
- DLEC1 (DLEC1 cilia and flagella associated protein)
- ELOVL6 (ELOVL fatty acid elongase 6)
- ENPP1 (ectonucleotide pyrophosphatase/phosphodiesterase 1)
- EPN2 (epsin 2)
- FASTKD1 (FASTK mitochondrial RNA regulator 1)
- FBXO9 (F-box protein 9)
- FSCN1 (fascin actin-bundling protein 1)
- GCLC (glutamate-cysteine ligase catalytic subunit)
- GRID2 (glutamate ionotropic receptor delta type subunit 2)
- GULP1 (GULP PTB domain containing engulfment adaptor 1)
- HLA-DRA (major histocompatibility complex, class II, DR alpha)
- HUNK (hormonally up-regulated Neu-associated kinase)
- HUS1 (HUS1 checkpoint clamp component)
- IFT122 (intraflagellar transport 122)
- IFT74 (intraflagellar transport 74)
- ITGA8 (integrin subunit alpha 8)
- KARS1 (lysyl-tRNA synthetase 1)
- KLF3-AS1 (KLF3 antisense RNA 1)
- LAMC3 (laminin subunit gamma 3)
- MCTP1 (multiple C2 and transmembrane domain containing 1)
- MNAT1 (MNAT1 component of CDK activating kinase)
- MVB12B (multivesicular body subunit 12B)
- MYCBP2 (MYC binding protein 2)
- NALF2 (NALCN channel auxiliary factor 2)
- NOTCH1 (notch receptor 1)
- NPY (neuropeptide Y)
- NQO2 (N-ribosyldihydronicotinamide:quinone dehydrogenase 2)
- NR4A3 (nuclear receptor subfamily 4 group A member 3)
- PKLR (pyruvate kinase L/R)
- PPP2R5D (protein phosphatase 2 regulatory subunit B'delta)
- PTMA (prothymosin alpha)
- PTPRF (protein tyrosine phosphatase receptor type F)
- RFC5 (replication factor C subunit 5)
- SHB (SH2 domain containing adaptor protein B)
- SLC27A3 (solute carrier family 27 member 3)
- ST8SIA2 (ST8 alpha-N-acetyl-neuraminide alpha-2,8-sialyltransferase 2)
- TMEM230 (transmembrane protein 230)
- TRIM13 (tripartite motif containing 13)

Down-regulated or lower (32):
ABHD2 ACOT7 ANGPT2 ANO10 AOAH ARL3 ARTN ATF7IP BABAM2 BCAN C14orf93 CAPN1 CCL18 CDK10 CDKN1A CDV3 CHL1 DDR1 DNAH3 ECEL1 ELAVL4 FOXG1 FRS2 GTF2E2 GYG2
GZMH HAVCR1 ITIH3 KAZALD1 OXCT1 PRR5 SNHG20
